NRBP1 knockdown 96h HA1E
Homo sapiens, Enrichr library L1000 Kinase and GPCR Perturbations

Set type: genes differentially expressed after knockdown, knockout, mutation or overexpression of the named gene
Resource: https://clue.io/

Up-regulated or higher (300):
ACAP2, ACKR5, ACOT11, ADGB, AGFG2, ALOXE3, ANKMY1, ANKRD26, ANKRD36BP2, AOC4P, AP4M1, ARL15, ARL2BP, ASCL2, ATF7, ATP2B3, ATP6V1B1, ATXN7L1, AVP, BAIAP2L2, BCL2L10, BCO1, BRS3, BTBD18, BTG4,
BTN2A3P, BTRC, C14ORF56, CABP5, CACNA1C, CADM4, CALCR, CASP2, CCDC33, CCDC82, CCL25, CCT8L2, CDH20, CDK5R1, CEACAM4, CEBPA, CEP83, CFAP43, CFTR, CHRNA4, CHRNB4, CIB2, CIITA, CLCN1, CNTLN,
CNTNAP3B, COQ8A, CRHR1, CRYBG2, CSF2, CSNK1E, CYLD, DCAF13, DCAKD, DCLK2, DIAPH3, DLGAP1, DMPK, DNAAF8, DNAH2, DNAH9, DNM2, DOCK5, DOCK6, E2F2, EEA1, EEF1G, EFNA5, ELP6, EML3,
EPB41L4A-DT, EPM2A, ERCC4, EXOSC1, FAM106A, FAM13C, FAM186A, FAM76A, FCGR1A, FER1L4, FLJ21369, FOXC2, FOXD2, FOXD3, FOXP3, FSCN2, GAN, GMEB2, GNAT1, GNL3L, GPATCH4, GPR135, GPR157, GRTP1, GUCY2F,
H2BC11, H2BC3, H3C1, H4C2, HCFC1, HCN4, HDGFL3, HEXA-AS1, HLA-DRB4, HNF4A, HOXB3, HOXB5, HOXD9, HP, HS3ST3B1, IFNA2, IFNA21, IFNA6, IGHV5-78, IKBKB, IL17A, IL21, JAK3, KCNA2, KCNC2,
KCNC4, KCNJ9, KERA, KIF26B, KLF8, KLHL1, KPLCE, KRT19P2, KRT84, KRTAP4-7, LAGE3, LAMB4, LBX1, LCT, LIMS3, LINC00474, LINC00588, LOC100130331, LOC100131298, LOC646934, LPAR2, MAGEB3, MAGIX, MAML3, MAU2,
MC2R, MCF2, MCF2L2, MCM9, MCPH1, MED31, MLNR, MOGAT2, MROH9, MRPS18C, MSH3, MT4, MTHFSD, MTNR1B, MYCNOS, MYO7B, NAA40, NACA, NAG18, NCLN, NDUFAF5, NOX3, NPHP1, NPHP4, NPR1,
NPVF, NPY2R, NR0B2, NR5A1, NRF1, OPRM1, OR2J2, OR3A2, OR7A17, OR7C1, OR7E24, OTUD7B, PAX4, PBOV1, PCDH11X, PCDHA2, PCDHB17P, PCDHGA11, PCDHGA9, PDE12, PHTF1, PI4KB, PIK3R4, PKD2L2, PKDREJ,
PLA2R1, PLCL2, PLLP, PMFBP1, PPEF2, PRAMEF10, PRO2012, PTGER3, PTPN6, PYGO1, RANBP10, RARS2, RBBP9, REPS1, RFX1, RFX3, RIPPLY3, RNF185, RPL10, RPL13, RPL18, RPL7, RPS13, RPS20, RPS24,
RPS27, RPS2P45, RPS4X, S100G, SCAND2P, SCNN1G, SELL, SEMA3D, SH2D3C, SHC3, SIN3B, SLC15A1, SLC35A3, SLC4A5, SLC6A2, SLC6A5, SLC6A7, SLC7A4, SLC9A8, SMIM2, SMNDC1, SMPD2, SOX30, SP2, SP4,
SPACA1, SPATA31F2P, SPG7, SRD5A3, STEAP1, STRN3, TAF6L, TAF9B, TAS2R14, TAS2R16, TBX6, TCL6, TEDAR, TEX12, THRB, TLL2, TM2D1, TMEM121, TMEM161A, TMEM212, TPT1, TRAPPC9, TRBC2, TRPC7, TRPM1,
UBXN1, ULBP1, USP53, VENTXP1, VPS13A, VPS13B, VSX1, VWA7, XCR1, XYLB, YIPF4, YTHDC2, YWHAH-AS1, ZCCHC14, ZIC4, ZNF154, ZNF234, ZNF235, ZNF446, ZNF471, ZNF550, ZNF688, ZNF770, ZNF81, ZZEF1

Down-regulated or lower (300):
RAB3D, CTNNA3, POLR2L, TNK1, MPHOSPH10, MVK, TRADD, SPMAP2, SMG8, SLC24A2, PKD1L1-AS1, CACYBP, UCP3, E2F3, CREB1, SOS2, ZNF335, PRY, PXDN, MCM3, NFYA, CNGB3, DSN1, CAMK4, CDC25C,
RNF13, VCPIP1, PPP2R5D, MAPKAPK5-AS1, TRA2B, RNF5, TUBA3C, FRS3, GJA8, RECQL5, FAF2, FBXL18, ABI3BP, MAP3K13, KCNN1, SLTM, FRMD1, MRPS10, STRN, STX4, CACNA1I, SYNGR4, RUNX2, H2AP, POTEKP,
ABHD8, TBC1D22A, HOXB8, PPEF1, CEMP1, TRIM46, ZNF219, YWHAQ, FXR1, RBMS2, RPGRIP1, MRPS18B, PPIL6, ARHGEF15, CRBN, FKBP4, FBXW11, TUBGCP2, IL1RAPL2, ART1, KIR2DS5, TCP10L3, PBX2, HROB, SEMA4F,
ZSCAN2, ARHGEF17, ASPHD1, KLHL12, SNRNP27, GPT, AFF4, TAGLN, TRPM3, ENTPD2, TUBB6, USP22, SIL1, SGF29, CCHCR1, TBCC, TCF20, CEND1, FGF23, GSTT4, ZNF609, PPP1R26, BRD8, ETV7, NUP160,
NDST4, BICDL1, MKRN7P, SIRT6, SNRNP35, KTN1, DDAH1, PCDHB13, AFF3, MAD2L1BP, TOX4, LOC100131532, BARX2, DOK2, VAPB, ST7L, KRT8P12, PPP2R5E, SAMD4B, PEAK1, KCNE1, ACHE, BNIP3, SLC6A13, ANXA2P3,
VIPAS39, NEIL3, ZNF37BP, GUCY1B2, EBNA1BP2, NENF, PLCH1, ATF6B, TREM1, MMP24, LRIT1, GTF3C4, P2RX6, CAMKK2, RNF8, EDC3, ARHGAP10, HTR1B, TUBG2, IVD, ZNF614, HSPB1, CHAF1B, PCDHB12, ZNF24,
SNX4, CCN1, FGF6, RHOBTB2, SRF, TUBA3D, PPCS, ZMYM4, CATSPERG, CACNA2D1, MPV17, RASSF8, ALDH3A2, FKBPL, CHAT, ODR4, NECAB2, PELP1, RHO, DUS2, TACO1, PCDHGA1, CLASP2, COL4A1, PSMC3IP,
USP2, MYH15, EIF5B, CDKN2D, DYRK1A, ATP8A2, BAG3, GPN3, RNASEH1, KIF23, RPUSD2, MED20, NUP88, WDR55, BCORL1, EIF5, CHAC1, ZNF174, ZNRF4, LOC441601, EIF2B4, AMACR, TAF11, BLVRA, PTEN,
ATP1A3, ABCC8, AUNIP, SP1, C22orf46P, GJD2, CBX2, LENEP, EIF4G2, GGA2, LSM14B, NCAPH2, GOLGA2, KCNMB4, NOD1, C22orf31, CENPO, ZNF148, NAGA, ODF1, KLK15, SLC38A12, ADAMTS7, PRRC2C, TOP3A,
ZNF197, CDK16, PRRG3, PC, FSTL1, PTTG3P, LRRC36, MFAP1, SMARCAL1, SRRT, ACTL7B, PKMYT1, BMP8A, METTL13, GTF2A2, DRD2, HDAC6, GABRB2, LMAN2, RRBP1, GNG3, ZNF518A, HIF1A, HERC2P3, CHRNA6,
CPSF6, FAM149B1, BPTF, DNAJC28, CDCA8, BIRC5, ZKSCAN5, GPR173, ARMC7, PPIG, TADA3, PACS1, TOMM70, ZAP70, OR2H1, CRYZL1, HSP90AA1, YY2, C10orf95, C11orf68, CDKL5, DCAF7, POU3F1, CHMP5, CUL3,
SERBP1, UBE2O, DDAH2, ST8SIA2, SGCG, PIK3R5, KRT33B, ARR3, ANP32CP, PUF60, RAB8B, DNAJB12, DCTN4, CBX8, GFRA3, CORT, LY9, TEX13A, CLCN4, RNPEPL1, GLE1, GTSE1, EHMT1, AMELY, FN1
